# AIRE

Organism: Homo sapiens
Source: Enrichr library LINCS L1000 CRISPR KO Consensus Sigs
Set type: genes differentially expressed after knockdown, knockout, mutation or overexpression of the named gene
Resource: https://maayanlab.cloud/sigcom-lincs/#/Download

Up-regulated or higher (246):
A2M, ADH1B, ADIPOR2, AEBP1, AIDA, AIM2, AKR1B10, ALB, ALDH5A1, ALDOB, ANO1, ANPEP, ANXA1, AOC3, APOA2, APOB, APOC3, APOH, AQP9, ARG2, ARHGEF18, ARHGEF6, ARNT2, ASAP1, ASPN,
ATF3, ATP1B3, BHMT2, BMP2, BRD4, BSG, BTG3, C1R, C1S, C3, CAMK2N1, CAV1, CCN1, CD200, CD53, CD93, CDK5RAP3, CEACAM1, CEACAM7, CFI, CHN1, CHP1, CHST11, CIAO3, CNN3,
COL15A1, COL6A1, COL6A2, CP, CPB2, CRABP1, CRABP2, CRYBG1, CSRP2, CTSB, CX3CL1, CXCL10, DBN1, DEFB1, DEPP1, DNAJC2, EGR1, EGR3, EIF1AY, EIF5A, EIF5B, ELK3, ELMO1, EMP1, ENAH,
ENTPD1, ERAP1, ERGIC2, FABP1, FABP4, FBLN1, FBLN2, FGA, FGB, FGF9, FGG, FKBP11, FKBP5, FLT1, FOXO1, G0S2, GABRE, GABRP, GBP2, GC, GEM, GIMAP4, GIMAP6, GNAS, GOLM1,
GPNMB, GRB7, GREM1, GSDMB, HEY1, HLA-DQA1, HSD11B2, HSP90B1, HSPA1A, HSPB1, HSPG2, ID3, IFI16, IGFBP5, IKZF1, IL27RA, INHBB, INSR, ISG20, ITIH2, ITIH3, IVNS1ABP, JCHAIN, KLF13, KLF2,
KLF7, KRT14, KRT15, KRT18, KRT5, KRT6B, LAIR1, LAMB1, LAMB3, LCP1, LIMS1, LRRFIP1, MAGEA1, MAGEA12, MAGEA3, MAGEA4, MAGEA6, MARF1, MDK, MET, MKNK2, MME, MMP11, MST1, MSX1,
MT1X, MT2A, MTUS1, MXI1, MXRA5, MZB1, NAV2, NCOA2, NCOR2, NETO2, NID1, NPIPA1, NRN1, NTRK2, OLFM4, ORM1, PCBP2, PCDH17, PCK1, PCOLCE, PDE4A, PDE8B, PDHA1, PEG10, PER1,
PFKFB3, PGGHG, PI3, PLAU, PLAUR, PLIN1, PLS3, PLTP, PLVAP, PLXNA1, PLXND1, PNMA8A, PNN, POU2AF1, PRAME, PRKDC, PSMF1, PTGER3, PTN, R3HDM4, RAPGEF2, RCAN1, RGCC, RGS5, RHCG,
RREB1, SCPEP1, SEC14L1, SEL1L, SELENBP1, SERPINA1, SERPINB9, SERPING1, SFRP1, SHC1, SIRT3, SLC16A1, SLC39A14, SLC6A14, SPINK1, SPON2, SPRR1B, SSX1, STAT5B, STC1, STC2, STXBP2, TBL1X, TCF7L1, TF,
TGFB1I1, TIMP3, TKT, TMEM176B, TMT1A, TMX4, TSPAN7, TTC3, TTR, UBE2E3, UGT2B4, VEGFA, VTCN1, WDR45, WNK1, XPO7, YES1, YWHAE, ZEB1, ZFP36L2, ZNF281

Down-regulated or lower (240):
AQP4, GATA6, ZNF652, THBS1, SLC15A2, AGR2, AHR, ZNF593, PYCARD, PROM1, CKM, PAPSS2, CRIP2, GTF2H5, TENT5A, PLA2G2A, CRYM, MYBPC2, NFATC3, GALNT3, SKAP2, PUDP, PHACTR2, AQP3, PTPRN2,
SLC38A6, CD1E, YME1L1, OSMR, TSPAN13, KRT10, TOX3, RAB32, GRHL2, DIXDC1, COG7, ZNF329, CDC42, PDLIM3, ENO3, FLRT3, GUCY1B1, ATP2B1, ADO, TNNC1, ATP8B1, ANOS1, RNASE1, BASP1, POLR2G,
MYCN, NME5, GALC, NPR3, LAMP5, SMC1A, KLHL41, BCL11A, IRX5, MS4A6A, TMEM100, BCAS1, CREB3L1, TSPAN1, SSBP2, PDLIM5, SIVA1, DLK1, SLC14A1, FCER1A, SMPX, ACTN2, TMEM47, SPON1, ACTA1,
CSTA, TNNI2, PPP1CA, ASRGL1, SLC7A11, NTS, TIMM8B, MYCL, SLC27A2, THAP10, MAP7, MYL1, ADAM28, SCYL3, QPCT, FLG, RTN2, NPAS2, SLCO4C1, CLU, ESRP1, UGCG, HOPX, TPPP3, TTN,
NPIPB3, HBD, PLEKHF2, ZNF91, BIN1, NEFH, CNR1, SPATA7, TMEM231, MANSC1, TNNI1, MYOT, RBFOX1, PSPH, ERMP1, TFF1, PEX7, TFEC, HNMT, B3GALNT1, ME1, POLR2I, PIP5K1B, PRKCZ, PDGFRA,
TNNC2, SPAG16, ATP2C2, MNAT1, NR2F2, INSM1, GPM6A, S100P, CPVL, ST6GALNAC5, MAP3K5, S100A4, MEIS1, PCSK1N, REEP1, NAV3, FGFR3, TSPAN12, EFNB2, DES, MB, PERP, AKR1C3, CHRNA1, TCF21,
PYROXD1, ENC1, MSRB2, PRG2, ARHGEF28, CHGB, ATP8A1, TXNDC9, CMC2, SLC44A4, GPX2, COMMD8, UPK1B, ACYP2, TCEAL1, NPTX2, TSPAN6, GSTM3, CXCL3, DNAJC12, TBC1D8, EMX2, LGALS1, PEG3, ANXA3,
ITM2A, SELENOT, ITGAE, COMT, SLC4A4, AHI1, EPHB2, GLCE, QKI, TIMM22, HS3ST1, RPS5, KCND3, SPAG1, NNMT, UQCR10, CYB5R1, TNNT1, ZNF226, PTPRD, ZCCHC10, GNA14, FJX1, PRUNE2, KAZN,
CDS1, VAMP8, ICA1, SH3YL1, AZI2, NIP7, COL4A3, PPM1H, KLK6, LYZ, PDE4D, PIN1, CHODL, EDF1, DAPK1, TRIM16, MLF1, STAR, GTF2H3, SIX2, ACTC1, SPINK2, LPAR1, TMBIM4, SOSTDC1,
ZNF468, RBP1, PIR, PPM1D, KCNE4, SF3B5, SLN, PPP1R3C, CHL1, TRAPPC3, NDNF, TIMM9, NOTCH2NLA, GSTT1, DACH1
